# ZNF208

Organism: Homo sapiens
Source: CM4AI KOLF21J CRISPRi Gene Perturbation Atlas, Harmonizome

Up-regulated genes (263):
AADACL3, ACKR5, ADAMTSL3, ADCY7, ADGRD1, ANKFY1, ANKRD30B, ANKRD33, ANKRD55, ANXA10, AOPEP, API5, ARHGDIA, ARMCX5-GPRASP2, ARNT2, ART1, ASCL1, ASPA, AVPR1B, AWAT1, BMP8A, BMP8B, BRDT, BTBD16, C10orf105,
C19orf67, C6orf58, C7orf57, CACNG2, CALML6, CALN1, CAPN14, CAPS, CAPSL, CCDC150, CCDC197, CCDC83, CCL25, CCN6, CCNI2, CCR6, CD226, CD27, CD300LF, CD5L, CD8A, CDC20B, CDH10, CDH19, CELA2A,
CEMP1, CEP295NL, CEP83, CFAP52, CFAP74, CHADL, CHP2, CHRNB2, CLDN5, CLEC6A, CNTFR, COLGALT2, CRYGN, CTXN2, CWC22, CX3CL1, DEFB134, DLK1, DLK2, DNAAF1, DUSP8, EBI3, EBLN1, EIF4G1, EPPIN,
ERICH6B, EXTL1, FAM209B, FATE1, FCRL1, FIBIN, FKBP1C, FLYWCH1, FXYD3, GJD2, GJD4, GOLGA6B, GPR142, GPR26, GREP1, GRXCR2, GSTA2, H2AP, H3C13, H4C15, HDAC8, HDLBP, HEATR9, HLX, HNF4A,
HS3ST5, HSD3B2, HTR2C, HYKK, IGSF10, IL16, IL1R1, IL7R, ISLR, KCNA7, KCNH3, KCNS2, KLHDC1, KLHL33, KLK3, KLRF1, KRT23, LAMP3, LCN8, LOC124905976, LRRC32, LTF, LY86, MACROD2, MAFA,
MAGED4, MAP3K7CL, MARCHF1, MBNL1, METTL4, MFAP5, MGAM2, MMP28, MNX1, MORN5, MRPS28, MS4A13, MUC6, MYEOV, MYPN, NECTIN4, NKX2-4, NKX6-3, NMRK1, NOL4L, NOL6, NOXRED1, NPIPB9, NSG2, OR11A1,
OR2A14, OR2AT4, OR51G2, OR51L1, PABPC1L2B, PAK1, PAX6, PCDHA8, PCDHB1, PCDHB8, PCDHGA7, PCDHGB4, PCMTD2, PDK4, PET117, PEX10, PLIN1, PMFBP1, PNMA6F, POMZP3, PON1, POTEF, PPBP, PPP6R1, PRSS55,
PTGER2, PTGFR, PTGS2, PTH2, PTTG1, RAB15, RANBP3L, RASA4, RETNLB, RIMS2, RIPPLY2, RNF103, ROPN1B, RTL5, S100A14, SAMD11, SEPTIN14, SGSH, SH2D3C, SH2D6, SIGLEC15, SKA1, SLC10A5, SLC13A1, SLC17A3,
SLC22A8, SLC22A9, SLC2A7, SLC34A2, SLC6A13, SMAD2, SOWAHB, SPAG8, SPATA9, SPICE1, SPINK6, SPMIP7, SPOCK1, SPPL3, SPTBN5, SRARP, ST18, STAP1, SUSD4, SYT11, SYT15, TBC1D26, TDO2, TEKT2, TERB1,
TEX46, TMEFF1, TMEM143, TMEM176A, TMEM176B, TMEM196, TMEM40, TMPRSS11D, TNRC6B, TOMT, TPPP2, TPR, TRHR, TRIL, TRIM3, TRIM56, TRIM74, TSKS, TSSK1B, TTBK2, TTC9B, TULP2, TXNL4B, UNC13D, UPF3A,
VAMP3, VAV1, VIL1, VMO1, VSTM1, WFDC8, WIZ, ZC3H11C, ZIC4, ZNF274, ZNF471, ZNF589, ZP1
